# STK38

Organism: Homo sapiens
Source: CM4AI KOLF21J CRISPRi Gene Perturbation Atlas, Harmonizome

Up-regulated genes (244):
AANAT, ABCA10, ACKR1, ACP2, ADAM20, ADISSP, ANXA10, AOAH, APLN, APOBEC3H, AQP1, ARSF, ASAH2, ASCL5, ASPG, ASZ1, ATP5ME, ATP5MG, BAZ2A, BGN, BMP3, C1orf105, C20orf202, C4orf17, C8orf74,
CACTIN, CAPSL, CBX5, CCDC170, CCDC194, CCR3, CD248, CD80, CDC27, CDH20, CLN3, COL15A1, CORIN, CRYBB2, CXorf58, CYP3A43, CYP4A11, DCST1, DDX18, DDX43, DHRS7B, DIO1, DLK1, DNAJC5G, DSG3,
EGR3, EME1, EPHX4, ERRFI1, EXOSC4, EYA4, FAM180B, FAM186A, FGD2, FGF6, FGR, FNDC1, FOLR1, FSD2, GAGE10, GARIN1A, GASK1B, GFRAL, GFY, GGN, GH2, GLP2R, GLRB, GNLY, GOLGA8H,
GPER1, GPR12, GPR22, GRAPL, GRIN3A, GTF2A1L, GZMM, H2BC1, HEPACAM, HHEX, HIGD1B, HLA-DOB, HRG, HSPA6, HTR1B, HTR4, IDO2, IER5L, IGIP, ITM2B, IZUMO4, KASH5, KCNA1, KCNG2, KLF7,
KLHL6, KLK4, KREMEN2, KRT80, KRTAP5-11, LINGO2, LIPH, LOC122539214, LOC124901449, LRRC24, LRRC37B, LRRD1, LRRTM1, LTK, MAGEA12, MASP2, METTL21A, MGA, MMD2, MPP1, MPZL2, MR1, MRC1, MRLN, MTHFD2L,
MUCL3, MUSTN1, MYOM2, MYOZ2, MZB1, NAA80, NLRP3, NMI, NPAP1, NPNT, NPY1R, NT5DC4, NWD2, NXPH4, OPALIN, OPRL1, OPRM1, OR10A2, OR52N2, OSBPL6, OVOL3, OXT, P2RX3, P2RY8, PADI3,
PADI4, PAFAH1B2, PDE1B, PGBD1, PIK3R3, PLA1A, PLA2G4E, PLCD4, PLEKHG7, PPP3CC, PRB2, PRDM9, PROX2, PRR4, PRSS21, PRSS33, PSMB6, PTGIR, PYHIN1, RAB6D, RAG2, RAMACL, RASGEF1C, RBM20, RBP4,
REELD1, RGR, RIMBP3C, RNF24, RRH, RSAD2, S100A10, S1PR1, SAMD5, SARS1, SCIN, SCN3B, SEPTIN7, SERPINE3, SERTM1, SHISA3, SIM2, SIRPG, SLC10A5, SLC16A11, SLC28A2, SLC2A8, SLC49A3, SLC6A1, SLC9A3,
SMLR1, SNX25, SNX29, SNX8, SOST, SPAM1, SPATA31G1, SPEGNB, SQLE, SSC5D, ST6GALNAC3, SYCP2, TCHH, TDO2, TEAD3, TEC, TEX53, TFAP2C, TIGIT, TLX2, TMEM132D, TMEM171, TMEM176B, TNFRSF6B, TNFSF10,
TNNI1, TOP2A, TRAM1L1, TRIM10, UCP1, UGT1A8, VPS26A, VXN, WBP2NL, WDR54, WDR86, WSB2, XYLT2, ZAN, ZC2HC1A, ZC3H11B, ZC3H12D, ZNF281, ZNF609
